# USP31

Organism: Homo sapiens
Source: CM4AI KOLF21J CRISPRi Gene Perturbation Atlas, Harmonizome

Up-regulated genes (231):
ABCA13, ABCB1, ACSL5, ADCK5, AFP, AKAIN1, AKR1C2, ANKRD30A, ANKRD30BL, ANKRD33, AQP3, ARHGAP40, ASCL3, ATP5PD, BAIAP3, BANF2, BARX1, BCAS2, BSND, C10orf120, C17orf78, C1orf141, C1orf146, C3orf70, C6orf118,
C6orf47, CAGE1, CAPN9, CCDC177, CCDC92, CD101, CD3D, CHAD, CLDN23, CNKSR2, COL19A1, COMMD1, CPA2, CPO, CRB1, CRIP3, CSNK2A2IP, CTF1, CYP3A4, CYP4A22, CYTH3, DBF4, DCAF15, DDX4, DNAH3,
DUSP13B, EDAR, EFCC1, EIF1AX, ENPP7, EPO, EPX, ETFA, FAM151A, FAM221B, FAM237B, FAM90A1, FAM90A26, FAM9C, FBLN7, FBXO30, FCER1G, FCRL5, FCRLB, FER1L6, FGF4, FLNA, FOXE3, FOXO3, FXYD3,
GADL1, GALP, GATA3, GDF10, GDI1, GGT5, GJB5, GJC2, GNL2, GPR150, GPRIN1, H3-7, H4C14, HAS1, HGFAC, HKDC1, HLA-DMB, HLF, HMGCLL1, HORMAD1, HP, IARS1, IDNK, IFITM10, IL16,
IL27RA, IRX3, IRX4, ITIH4, KICS2, KISS1, KL, KLK11, KLRC1, LCN12, LMNTD1, LOXL4, LPAR5, LPO, LRRC37A3, LRRC46, LTB4R, LTF, LY96, MARCOL, MARF1, MDGA1, MECOM, MRC1, MS4A14,
MUSK, MYF5, MYH7B, NAA20, NBPF20, NCOR1, NDUFA9, NECTIN4, NGB, NKX6-2, NME5, NOTCH2NLB, NOTCH2NLC, NPFFR1, NPIPA7, NPIPB9, NR1I3, NTRK1, NUP214, OR2A12, OR4D9, OR52E5, OR52N2, OSTN, PCDHGA12,
PCDHGA4, PCNX4, PDE1B, PECAM1, PKD2L1, PLAA, PLCD4, PLCZ1, PLGLB2, PNLIPRP2, POM121L2, POU4F1, PRB1, PRDM16, PRELP, PRSS55, PTGER2, PTH1R, PTK6, PTPN20, PVRIG, RAD51AP2, RBAK, RBM44, RBSN,
RETREG3, RGL4, RNASE1, RSPH4A, RSPO3, S100G, SAMTOR, SCGB1A1, SCYL2, SEL1L2, SERINC4, SERPINE3, SESN1, SLC22A7, SLC22A8, SLC4A9, SLC7A4, SMPD1, SNTN, SNX10, SORT1, SOSTDC1, SPACA9, SPATA6, SPHK1,
SPINK1, SPINK4, SPINK9, SYCP1, SYT14, SYT3, TAFA1, TALDO1, TBK1, TEKTL1, TEX48, TGM1, TGM2, TINCR, TM4SF1, TMC3, TMEM191C, TOM1, TPBGL, TRIM33, TRPM1, TSKS, TULP1, VCX3A, VEGFD,
ZFP92, ZNF304, ZNF404, ZNF70, ZNF705D, ZNF837
